GSE163240 2 V 4 ENZALUTAMIDE HUMAN
Homo sapiens, Enrichr library RummaGEO DrugPerturbations 2025

Study: GSE163240
Set type: genes differentially expressed after treatment with a drug or compound
Resource: https://rummageo.com/

Up-regulated or higher (1319):
AARS2, AATF, ABCB6, ABCB7, ABCB9, ABHD12, ABITRAM, ABL1, ABLIM3, ABT1, ACAA2, ACE, ACER3, ACIN1, ACOT1, ACOT13, ACOT2, ACSS1, ACTL6B, ACTR2, ACVR2A, ADAP2, ADAR, ADARB2, ADGRA3,
ADGRE5, ADIPOR2, ADIRF, ADPRH, AFDN, AFF1, AFTPH, AGK, AGR2, AGTR1, AHCY, AK8, AKAP12, AKAP13, AKAP8L, AKAP9, AKIRIN2, AKNA, AKR1E2, AKT3, ALAD, ALDH1A1, ALDH4A1, ALDH5A1, ALMS1,
AMIGO2, AMOTL1, ANAPC15, ANKFY1, ANKH, ANKRD10, ANKRD13A, ANKRD13B, ANKRD29, ANKRD52, ANKS1A, ANKZF1, ANO9, ANP32A, ANXA10, APMAP, ARAP3, AREG, ARHGAP17, ARHGAP24, ARHGAP32, ARHGEF10L, ARHGEF12, ARHGEF3, ARHGEF38,
ARHGEF7, ARID1A, ARID1B, ARID3A, ARL14EP, ARL2, ARL6IP1, ARPIN-AP3S2, ARSH, ASB13, ASXL1, ATAD1, ATF7, ATG9A, ATP1A3, ATP2A2, ATP5F1C, ATP5MC2, ATP5PO, ATP8B1, ATRN, ATXN2, AURKAIP1, AVEN, AVPR1B,
B3GALNT1, B3GAT1, B3GNT5, B4GALNT1, B4GALNT3, B4GAT1, BACE2, BAIAP2L1, BAK1, BANF1, BAZ2A, BCL11A, BCL11B, BCLAF3, BCO1, BEND4, BFAR, BICC1, BLOC1S1, BMP8B, BRAF, BRD3, BRD8, BRIP1, BTN2A1,
BTRC, C12orf56, C16orf86, C19orf44, C1orf115, C1orf116, C2CD2, C2orf72, C5orf47, C6orf62, CACNA1H, CALM2, CALU, CAMK2B, CAMK2D, CAMKK2, CAMSAP1, CAND1, CANX, CAPN2, CAPN5, CAPZB, CARS2, CASC3, CASP2,
CBR4, CC2D2A, CCDC142, CCDC160, CCDC43, CCDC74A, CCDC74B, CCDC77, CCNB1IP1, CCNJ, CCT4, CCT7, CD24, CD44, CD46, CD47, CD55, CD99, CDAN1, CDC23, CDC26, CDC50B, CDK14, CDK5R1, CDKAL1,
CDON, CELSR3, CENPV, CEP44, CEP83, CEP85, CFAP418, CFLAR, CGNL1, CHCHD3, CHD1, CHFR, CHGA, CHKA, CHMP5, CHRNB2, CHUK, CIZ1, CKMT1A, CKMT1B, CLASRP, CLINT1, CLNS1A, CLPB, CLPTM1,
CLPX, CLSTN2, CMBL, CMTM4, CMTM7, CMTM8, CNNM1, CNNM3, CNOT4, CNOT6, CNOT6L, CNTN3, CNTNAP2, CNTRL, COA1, COCH, COG5, COPRS, COQ3, COQ7, COTL1, COX15, COX8A, COXFA4L3, CPLANE1,
CRABP1, CREB3L2, CRHBP, CRIM1, CRISP2, CRK, CRLF3, CRLS1, CRNKL1, CRTAP, CRYBG1, CSKMT, CSNK1E, CSNK2A2, CTDSP2, CTDSPL, CTNNAL1, CTNND1, CTNND2, CTPS2, CTSA, CUX1, CWF19L1, CX3CL1, CXADR,
CYB5R4, CYP2C8, CYP4F12, CYP4F3, CYP4X1, CYRIA, CYRIB, DCAF12, DCAF13, DDI2, DDOST, DDX10, DDX39B, DDX47, DEDD2, DENND11, DENND1A, DENND4C, DEPDC7, DERL1, DIP2B, DIRAS1, DIRAS2, DLGAP1, DLX1,
DMAC2, DNAJB6, DNM1, DNM1L, DNMBP, DOCK4, DOLPP1, DPF2, DPH1, DPP3, DPP8, DPYSL3, DSC3, DST, DSTN, DUS4L-BCAP29, DYM, DYRK1A, DYRK2, DZIP1, ECE1, ECHDC1, ECPAS, ECSIT, EDA,
EDARADD, EEF1G, EHD1, EIF2A, EIF2B3, EIF2S3, EIF3C, EIF3H, EIF4A2, EIF4B, EIF4EBP2, EIF4H, EIF5A2, EIF5AL1, ELAPOR1, ELAVL2, ELAVL3, ELF5, ELOA, ELOVL2, ELOVL7, ELP2, EMC1, EMILIN2, EML4,
ENG, ENOX1, ENTPD7, ENY2, EP400, EPAS1, EPB41L5, EPCAM, EPDR1, EPS8, ERAL1, ERAP2, ERC2, ERCC2, ESF1, ESRP2, ESYT2, EVA1B, F5, FAM133B, FAM13C, FAM171B, FAM219A, FAM222A, FAM3B,
FANCE, FARP1, FAU, FBL, FBP1, FBXO11, FBXO21, FBXW11, FBXW2, FDX1, FDXACB1, FEV, FGD6, FGFR1, FIBP, FKBP15, FKBP1A, FKBP1B, FKBP2, FMNL3, FNBP1L, FNDC4, FNIP2, FOCAD, FOXD2,
FOXP1, FOXRED1, FREM2, FTL, FUBP3, FUCA2, FUNDC1, FUS, FUT4, FUZ, FYB2, FZD5, FZD8, FZR1, G0S2, GALC, GALNT11, GALNT17, GANAB, GAPVD1, GDE1, GEMIN5, GGNBP2, GHDC, GIT1,
GLB1L2, GLDC, GLS2, GNAQ, GNG4, GNL3L, GOLM1, GOSR1, GPATCH8, GPBP1L1, GPR107, GPR137, GPR149, GPR162, GPRC5D, GPRIN1, GPRIN2, GPX3, GPX4, GRAMD2B, GRID1, GRID2, GRK3, GSK3A, GSTM4,
GTF3C4, GTF3C5, GUCY1B1, GUF1, GUSB, H2AC14, H2AZ2, H2BC9, H3C7, HABP2, HAO1, HBEGF, HDAC3, HEATR3, HECTD4, HENMT1, HGD, HINFP, HMGA1, HMGCS1, HMGN4, HMGXB4, HNF1A, HNF4G, HNMT,
HNRNPA0, HNRNPA1, HNRNPUL1, HOMER2, HOXA11, HP1BP3, HSBP1, HSD17B11, HSD17B12, HSD17B6, HSDL2, HSH2D, HSP90AB1, HTATIP2, HYLS1, ICE1, ID4, IFFO2, IFNGR2, IFNLR1, IFT57, IGF1R, IGFBP4, IGSF9, IGSF9B,
IKZF2, IL20RA, ILF3, ILRUN, IMMT, INA, ING1, INIP, INO80D, INPP1, INPP4B, INPP5K, INSM1, INSM2, INSR, INTS13, INTS8, IPO5, IPO7, IRGQ, ISYNA1, ITFG2, ITGA9, ITPRIPL2, ITSN1,
JAM3, JPH1, KAT5, KAT8, KCNH2, KCNK15, KCNQ2, KDELR1, KDELR2, KDM1A, KDM2A, KDM3A, KDM3B, KDM5D, KDM7A, KIAA0319, KIAA1217, KIAA1958, KIF20A, KIF20B, KIF21B, KIF5A, KIF5C, KISS1R, KLC3,
KLHL3, KLK2, KLRG2, KMT2A, KMT2D, KMT5B, KTN1, LACC1, LAMB1, LBR, LDHB, LDLRAP1, LEF1, LEMD2, LEMD3, LETMD1, LGALSL, LGR4, LHX6, LIFR, LIMA1, LIMS3, LMBR1, LMCD1, LMO7,
LNPEP, LNX1, LONP1, LRCH1, LRIG3, LRP11, LRPPRC, LRRC31, LRRC37B, LRRC4, LRTM2, LURAP1L, LUZP1, LXN, LYRM2, LYRM4, MACF1, MACO1, MAF1, MAN2A2, MAP3K20, MAP3K21, MAP3K4, MAP3K7, MAP4K2,
MAP4K4, MAP7, MAP7D1, MAPK13, MAPK8, MAPKAP1, MAPT, MARCHF6, MARCKS, MARK2, MATK, MAZ, MBOAT1, MCAM, MCCC2, MCFD2, MCIDAS, MCM3AP, MCU, MED12, MED13L, MED14, MED20, MEGF9, MEN1,
MEST, METAP2, METRNL, METTL1, METTL2B, METTL9, MEX3A, MGA, MGAT5B, MIOS, MLXIP, MMD, MMP28, MMS19, MNX1, MOB1A, MOGS, MPHOSPH10, MPRIP, MPZ, MRE11, MRPL45, MRPL48, MRPS10, MRPS33,
MRPS35, MRPS6, MRRF, MRS2, MS4A8, MTAP, MTCL3, MTFR1L, MTHFR, MTIF2, MTMR2, MTOR, MTREX, MTSS1, MTUS2, MYC, MYCL, MYO1B, MYO6, MYZAP, N4BP2L1, NAA40, NACA, NAP1L1, NARS2,
NAXD, NCOA6, NDRG4, NDUFA8, NDUFB9, NDUFV3, NEDD9, NEK3, NELFCD, NEMP2, NFIB, NFKBIE, NFU1, NFYB, NHEJ1, NIBAN1, NIN, NKAPD1, NKX2-1, NKX2-2, NKX3-1, NLE1, NLK, NMD3, NME4,
NMT1, NOC3L, NOM1, NONO, NOP56, NOTCH2, NR2F2, NRIP2, NRXN3, NSD3, NSFL1C, NSG2, NT5C2, NTM, NUDCD1, NUDT3, NUDT9, NUFIP2, NUMB, NUP214, NUP93, NXPH2, OFD1, OLFM1, ONECUT2,
ORC3, OSBPL10, OSBPL7, OSER1, OSGEPL1, OTUB1, P3H3, PABPC1, PABPC4, PACS1, PAFAH1B2, PALM, PAPOLG, PAPSS1, PAQR7, PARP12, PARP14, PARVA, PAX9, PBX3, PCDHA11, PCDHA12, PCDHB3, PCDHB5, PCDHB8,
PCDHGA2, PCGF1, PCMT1, PCNT, PCSK9, PDCD7, PDCL, PDCL3, PDE4DIP, PDE7A, PDE8A, PDE8B, PDIA4, PDK3, PDLIM4, PDXDC1, PDZRN3, PELI3, PFDN4, PFKM, PGM2L1, PHACTR4, PHB2, PHC2, PHF14,
PHF20, PHF3, PHGDH, PHKA1, PHLDB2, PHTF1, PIAS2, PICALM, PIGN, PIGO, PIGU, PITPNB, PKDCC, PKHD1, PKIA, PKN1, PLA2G4C, PLAAT2, PLBD2, PLCB3, PLCE1, PLD6, PLEK2, PLEKHA5, PLEKHA7,
PLEKHF2, PLPP5, PLPP6, PM20D2, PNRC2, POF1B, POFUT1, POGLUT1, POGLUT3, POLG2, POLGARF, POLR1E, POLR1H, POLR3A, POLR3E, POM121, POU3F3, PPA1, PPM1E, PPP1CA, PPP1CC, PPP1R11, PPP1R13B, PPP1R14B, PPP1R3C,
PPP2R3A, PPP4R1, PPP4R3B, PPP6C, PPP6R3, PPT2, PRDM10, PRG2, PRKAA2, PRKAG2, PRKCA, PRKCH, PRLR, PRNP, PROC, PROCA1, PROCR, PROSER1, PRPF8, PRRC2B, PRXL2A, PSD3, PSIP1, PSMB7, PSMD3,
PSME4, PTBP3, PTGER2, PTGES, PTK2, PTPN21, PTPN3, PTPRK, PTPRN2, PTTG1IP, PUS7, PUS7L, PXDN, PYGO2, QARS1, QPCT, QSOX2, RAB11FIP4, RAB14, RAB1A, RAB1B, RAB27B, RAB36, RAB39B, RAB3IP,
RABGAP1, RABGGTB, RAD21, RAD23B, RAD51D, RAD9A, RALA, RALGAPA2, RALGAPB, RALGDS, RAMP1, RAP1B, RARS2, RASAL3, RASL10B, RASSF6, RASSF8, RBFA, RBM14-RBM4, RBM15, RBM18, RBM22, RBM27, RBM28, RBM33,
RBM4, RBM4B, RBMS1, RBP4, RC3H2, RCAN1, RCC2, RCE1, RCN1, RCOR1, RELA, REPS1, RERE, RESF1, RFFL, RFX6, RGS10, RGS17, RHEB, RHOBTB3, RHOT1, RIBC2, RIMBP2, RIMS4, RING1,
RIOX1, RIOX2, RIPK2, RIPK4, RIPPLY2, RNASEH2C, RNF13, RNF145, RNF149, RNF19B, RNGTT, RPL11, RPL15, RPL17-C18orf32, RPL18, RPL18A, RPL19, RPL21, RPL22, RPL23A, RPL26, RPL27, RPL27A, RPL30, RPL31,
RPL35, RPL35A, RPL37, RPL37A, RPL38, RPL4, RPL41, RPL6, RPL7, RPL7A, RPL9, RPLP0, RPRD1A, RPS10, RPS10-NUDT3, RPS12, RPS15, RPS17, RPS18, RPS19, RPS2, RPS20, RPS21, RPS24, RPS25,
RPS26, RPS27A, RPS29, RPS3, RPS4X, RPS4Y1, RPS6, RPS6KA3, RPS6KA5, RPSA2, RPUSD4, RSAD1, RSBN1L, RSL24D1, RTL8B, RTN3, RTTN, RXRB, S100Z, SAAL1, SAMD4A, SART1, SBF2, SC5D, SCAF4,
SCCPDH, SCD, SCIN, SCYL1, SDAD1, SDK1, SDR42E1, SEC24B, SELENON, SELENOP, SEM1, SEMA3E, SENP6, SERP2, SERPINH1, SET, SETD4, SETSIP, SF1, SF3B1, SF3B2, SFMBT2, SGMS1, SH3PXD2A, SH3RF3,
SHC1, SHLD2, SIK2, SIM2, SINHCAF, SIPA1L1, SIX4, SKIC3, SLC17A4, SLC19A2, SLC1A2, SLC20A2, SLC23A1, SLC25A12, SLC25A13, SLC25A28, SLC25A3, SLC25A43, SLC26A2, SLC29A2, SLC2A7, SLC35B2, SLC35D1, SLC35F2, SLC35F5,
SLC38A1, SLC38A11, SLC38A4, SLC39A6, SLC39A9, SLC40A1, SLC44A5, SLC45A3, SLC48A1, SLC4A10, SLC60A1, SLC68A1, SLC6A6, SLC7A2, SLCO5A1, SLFN13, SLIT2, SMAD4, SMARCA4, SMARCC1, SMARCD1, SMG9, SMIM29, SMIM31, SMIM7,
SMOX, SMYD2, SMYD5, SND1, SNRPA, SNRPB2, SNRPD2, SNW1, SNX12, SNX4, SNX5, SON, SORBS2, SOX5, SOX7, SOX9, SP5, SPCS2, SPICE1, SPIDR, SPINDOC, SPINK5, SPTBN1, SPTBN2, SPTLC2,
SPTSSB, SQLE, SRC, SRI, SRRM2, SSBP3, SSH1, SSTR1, SSX3, ST3GAL6, STAMBP, STARD3NL, STAU1, STK24, STK35, STK4, STMN3, STXBP6, SUMO2, SYCP2, SYNJ2, SYNRG, SYPL1, SYT17, SYT7,
SYTL2, SYTL5, SYVN1, TAB3, TADA2A, TAF2, TAF4, TAF4B, TBC1D31, TBC1D3D, TBC1D4, TBX18, TCF20, TCIRG1, TDRD1, TEAD1, TENT4A, TET3, TEX11, TEX261, TFAP2A, TFCP2, THAP12, TIAM1, TJAP1,
TLCD1, TLCD5, TLN1, TLX1, TM9SF2, TM9SF3, TM9SF4, TMBIM6, TMC7, TMCC3, TMCO4, TMEM123, TMEM135, TMEM145, TMEM205, TMEM216, TMEM245, TMEM43, TMEM50A, TMEM98, TMPRSS4, TMSB4X, TMSB4Y, TMT1A, TMX4,
TNFAIP2, TNFRSF18, TOP2A, TOP6BL, TOR1A, TOR1B, TOR2A, TOX, TP53RK, TPCN1, TPP2, TRAF5, TRAM2, TRAPPC10, TRIB1, TRIM24, TRIM27, TRIM33, TRIO, TRMT112, TRRAP, TSPAN13, TSPAN15, TSPAN17, TSPAN8,
TSPAN9, TTC39C, TTF1, TTLL4, TUSC1, TXNDC12, TXNDC16, TYW1B, UBA52, UBAC2, UBAP2, UBE2B, UBE2G1, UBE2G2, UBE2H, UBE2J1, UBE2R2, UBE2V1, UBE2Z, UBE3C, UBE4B, UBFD1, UBN1, UCHL1, UCK2,
UCP2, UGCG, UHRF2, UNC13A, UNC80, UQCC1, UQCC2, URB1, USP21, USP25, USP34, USP48, USP7, USP9X, UTP6, UTY, UVRAG, VCP, VEGFB, VKORC1L1, VMA12, VPS36, VPS51, VPS52, VPS53,
VPS72, VSTM2L, WAPL, WARS2, WASF1, WDR83OS, WLS, WNT3, WNT8B, WWC2, XK, XRN2, XRRA1, YAF2, YEATS2, YES1, YIF1A, YIPF3, YWHAE, ZBTB10, ZBTB18, ZBTB26, ZBTB39, ZBTB40, ZBTB5,
ZBTB9, ZC3H12C, ZC3H15, ZCRB1, ZDHHC13, ZFAND4, ZFP3, ZFP37, ZFP62, ZIK1, ZMYM3, ZMYND8, ZNF100, ZNF136, ZNF146, ZNF180, ZNF207, ZNF22, ZNF233, ZNF253, ZNF273, ZNF292, ZNF311, ZNF320, ZNF343,
ZNF385A, ZNF395, ZNF418, ZNF43, ZNF443, ZNF462, ZNF473, ZNF501, ZNF506, ZNF527, ZNF541, ZNF556, ZNF560, ZNF577, ZNF609, ZNF614, ZNF619, ZNF66, ZNF664, ZNF675, ZNF677, ZNF681, ZNF69, ZNF7, ZNF704,
ZNF736, ZNF737, ZNF738, ZNF75A, ZNF785, ZNF799, ZNF814, ZNF844, ZNF85, ZNF883, ZNF888, ZNF92, ZNF93, ZNHIT3, ZNRF3, ZSCAN1, ZSCAN12, ZW10, ZZEF1

Down-regulated or lower (535):
ABCC8, BNIP3L, GAGE12F, XBP1, RAP2C, TCEAL8, DGKH, LMNA, CRACR2B, CA8, BASP1, TWIST1, ARF1, ANK3, ZNF703, LDAH, PSMD10, INSL5, LPGAT1, IRF2BPL, RIT2, NEGR1, KCNU1, DYNLT4, RARG,
RBPMS2, FXYD6-FXYD2, FBXO28, ARFGAP3, HLF, MAGEA12, GPR161, LRP12, HECTD2, AIMP2, TNFRSF10B, MBOAT7, MTMR6, RAP1GDS1, TK2, NEK11, FTH1, LINGO4, GPRASP2, ANKRD11, QSER1, MSL3B, GPER1, PEX11G, CLDN8,
MAPK1IP1L, VEGFA, CDH15, GGPS1, PHLDA3, INTS7, MATN2, NEK1, ICA1L, SLC30A1, TULP4, RAB6C, SUCO, RHOB, GPR137B, NXF2, SP9, MUC4, KDM6A, CILK1, FECH, SOX8, DUSP15, TSPYL2, UBL4A,
MARVELD2, ADM2, GAGE12G, TNFRSF10D, PLA2G4A, LUZP2, KCTD15, PPP3CA, NLRP2, HSPA4L, HOXB5, CSMD1, EID1, SIDT2, SEC11C, CADPS2, ZBTB47, TRIM49B, TAF11L11, JDP2, GJB6, VANGL2, GDNF, LASP1, DENND5A,
CDC42BPA, CDHR5, DNAJB9, MPP2, ZNF189, A2ML1, AOC3, TSPEAR, SUSD2, SEL1L3, SPTLC3, PRAME, LIPF, ELMO3, VTA1, CLOCK, RTL8A, SPATA18, ZNF648, WDR72, LGI2, TMEFF2, TMBIM1, RANBP9, H3Y1,
EDEM1, AK4, HOXC6, PTPRE, MBD5, SMIM10L2B, FAM219B, MELTF, SPRY3, NR4A2, C16orf96, TPTEP2-CSNK1E, PRSS8, VWCE, MMP16, USP43, RHOC, TMEM217, EPHX4, KLHL1, SLITRK3, RBL2, CDCA7L, NGEF, FICD,
ZNF251, SLC6A18, USP40, THBD, MICU3, EFCAB11, ZDHHC7, CPT1A, GPKOW, MORF4L1, SEMA3G, SLC24A3, RNF11, TENM4, NR2E3, SHOC2, PLXNA2, SELENBP1, ANTXRL, MAGEA2, KIAA0232, PHACTR2, VPS37A, EFNA5, MYLK,
ZNF780A, POTEJ, SLC6A16, NEIL2, PM20D1, PMS2, GPR63, MAP3K3, PRTG, DDX5, PPP2R2A, PCDH20, ASB1, HOXB7, FBXO9, TNFRSF1A, PRSS23, THNSL1, AMACR, ERBIN, KLHL20, FERMT2, REG4, ATXN10, EIF1B,
ITGB4, CDKN2C, TARS1, OR8G3, AKTIP, THNSL2, SLC9D1, CCNE1, NTNG2, SLC25A48, ACKR3, TRIB2, SYTL1, MCUR1, CNTN5, STK26, FYCO1, HMGN5, NTPCR, SCD5, TUBGCP6, HPR, COL16A1, KLF9, IRF6,
LAMTOR2, SNED1, DHX58, ETV1, IL6ST, SLC4A1AP, TP53TG3F, PEX39, COL3A1, PCDH7, MAGI3, LRRN2, EDA2R, CD276, FBXL5, BCL6, NDP, GPC1, EPM2AIP1, SKAP2, PRAMEF12, RASGRF1, SSR1, ABLIM2, STAC,
MAP3K13, AMOT, NRG3, TCEAL4, FAF2, RNF133, PTPMT1, BDKRB2, ATP8A2, TLE1, TNNI1, PTER, OGFRL1, MRFAP1L1, TADA3, SLC39A8, NRN1, TBX3, PIK3R3, TBC1D1, DNAJC22, SLC6A4, STYXL2, PELI2, PABPC5,
BANK1, TLE2, ATP1B1, ADAMTS1, TSC22D3, ATP2B4, NTS, SH3BGRL, MEF2C, ADAMTS14, SSBP2, RET, RBP5, PYGO1, CDH12, SCNN1A, RUFY4, NFIA, SLC4A4, NKX6-1, RHOV, PRAMEF14, MAP7D3, RNF34, MAFB,
NTN4, NUMBL, DOK6, NAP1L2, HS3ST3A1, ST3GAL1, MAGEF1, NOTCH3, RFTN1, RPL22L1, PDRG1, NOVA1, U2AF2, ITPRID2, FGD4, FLNA, SNAP47, CDPF1, MTMR9, MDGA2, CDIP1, PREX2, GHR, RAB25, TAF11L12,
LRRC8D, CREBL2, C5orf46, SEC13, PADI1, FCGBP, MOCOS, EMD, KCNC2, COL22A1, GRIK5, FST, ATP12A, FAM120AOS, MORC4, NR3C1, SEMA3C, USP32, ATG4A, SLC7A11, PTPRU, SDSL, CFAP61, CD177, NR1H3,
ATP11C, LMNB2, TCEAL6, NENF, TBX2, ADAM23, KRR1, TIGD1, TNFRSF10C, NEBL, CLSTN1, PSPH, EPHX1, ITGA5, VAMP2, DDX43, CD63, TAX1BP1, C10orf62, FBXL17, LRRN1, GALNT14, PGM2, PGA4, CALD1,
NOMO3, THPO, TNFSF4, SPRY1, GAS2L1, VGLL4, YAP1, TOX3, IDUA, NUCB2, GSPT2, PCDH15, MANEA, LAPTM4A, PTPRB, OSR2, SEC23A, MPZ, DUSP5, FAM174A, CTAG2, MFAP3L, ITGB1BP1, CYB5R1, EPHA3,
TMCO1, GUCY1A1, COPA, MYRIP, SPTBN5, SEMG1, SHC3, MOCS2, PRAC1, ATP2B1, MBNL3, SLC22A2, NPIPA8, VIPR2, FADS2, CACHD1, TPRG1L, BCL7C, PRIMPOL, PCK2, ABHD10, BMAL2, PRIMA1, ATF4, ATXN1,
IBA57, GRB10, PURA, CFAP69, TMEM14C, ZNF219, NVL, IQCE, CX3CR1, DZIP1L, TFPI, TMEM242, TRIM38, TAF11L14, PLEKHH3, MCTP1, VSTM2A, NUDT12, PPP1R3B, MTX3, LHFPL2, XAGE1A, IKBIP, TMEM184A, IFITM3,
CDH24, MECP2, LAPTM4B, ROBO1, MAST4, GPC6, CXCR4, LIF, TMED7-TICAM2, MLLT6, CCDC146, NISCH, GIMAP6, ZNF454, ATG4B, ANKRD44, LNX2, FZD1, TMEM14A, PPP1R7, SNRK, KIAA0825, SDC2, WDR44, GTF2H2,
EPPK1, ZC4H2, PLPPR1, GTF2H2C, KLF12, COPS8, CXCL14, FAM133A, MITF, ARHGAP29, SEMA6D, NIT2, CRYL1, APOBEC3H, ACADVL, IL4R, NPIPB6, VPS45, RNF180, DIO3, HOXC12, PLS3, MIMS2, RORC, TENM2,
FAM199X, HOXB3, HPN, NOL7, GCLC, CES4A, TNFSF15, NRP1, TIMP2, PGRMC2, PPM1M, HIGD1A, GULP1, KCND2, SEC61B, AJUBA, APOA5, NXPE4, KLHL13, GALNT2, TAFA2, CFAP68, TFG, NAA80, CAV1,
RTN4RL1, PHYH, TIMP3, RBKS, RAB27A, PCDH11X, TSGA10, PKIB, TEX2, HSD3B7
